Organism: Homo sapiens
Source: Enrichr library RummaGEO DrugPerturbations 2025
Set type: genes differentially expressed after treatment with a drug or compound
Resource: https://rummageo.com/

Up-regulated or higher (1082):
C1orf54 SCUBE3 FOSL1 CLEC1B EEF1A1 RGS3 PAG1 MEIS1 TOMM34 TNIP2 S100A13 SLC5A3 AFF3 NAB2 S1PR1 INHBA RAB1B ANK1 PNMA1 ID3 HOXB2 CCDC71L PRND RAPGEF2 TNFSF10
HAS2 SLITRK5 FILIP1 PNPLA6 TULP3 SRP9 ZMIZ1 ANKRD13A MED12 TRIM3 PFKL COLGALT2 RHOJ ZNF853 TIMP3 MDFIC NRK SDC2 RCN1 ZNF664 CCL14 GAA ASB5 NXN CPT1C
STK32B DPF3 MAP4K4 FBXL7 ADGRL2 SNX9 MMRN2 IGFBP2 SATB2 ARHGAP24 GPM6B MEGF9 FAM168B PTPRE C11orf96 ABCG2 MYO1D ZBTB46 PDPK1 EPHB4 FMNL3 PLA2G3 TOP1 UAP1L1 CRTAC1
NOTCH1 FAM107A TRIB1 LAMB1 RAPGEF5 HOXB3 PKIG CTTNBP2 HYAL2 PCDHGB2 SLC25A6 COL6A2 PDE3B ALDH1A1 PRKAR2B CPEB2 NOVA2 LIAT1 CPXM1 SYT12 KCNMA1 PXDN LAMC1 NOSTRIN MRTFB
GLUL PLCD3 DISC1 NUDT4 FOXRED2 SOX18 TEAD2 PKNOX1 APPL2 GPX1 NUDT3 PRKG1 SPTBN2 CCRL2 SOAT2 MSMO1 BAALC TBX2 CAVIN1 PGAP4 ABHD17A SVIL DKK3 MYO5C MMP1
CDK5RAP3 IQSEC3 ABI3 FLT4 DLL4 LRIG1 SEMA7A FARP1 SMOC1 TRNP1 SALL2 GPR37 SCN8A RASAL3 TMEM185B MYO9B MCAM PKD1L1 CLEC1A CACHD1 STX6 HID1 GIMAP6 MOXD1 FRAT2
EHD3 ABLIM1 NBPF15 DMTN ERG LGI2 ARVCF ELAPOR2 COL6A1 VPS37B ESM1 SLC36A4 ZNF217 NETO2 XYLT1 THSD7A MAP3K5 ARHGEF7 NOTCH4 GIMAP4 SEMA6D MYO10 CLSTN3 PLPP3 S1PR4
NLRP10 WNT5B STEAP1B BATF3 FOXL1 C14orf132 MAP3K11 PLPPR4 TNFRSF1B RASSF2 CPA4 GPC6 CEP170 SMARCE1 GIMAP8 CDK19 SEC16B CHRM2 LEPROT DIAPH2 SCARF1 TMEM108 PCDHGB5 TAMALIN PKN3
TSPAN12 ADGRG1 ITGA6 BCAT1 RGS7BP TNNC1 BCAM FOXF2 LMO4 DHCR24 SLITRK2 PDE2A TEX15 JCAD RFX8 RASIP1 AP3M2 ARB2A LCP2 DACH1 RASA3 ULK1 DAXX LMNA SPOCD1
GIMAP7 RNF152 MAST4 PPP1R15A MUSK HIPK2 FOXF1 LYST UBE4B CYYR1 SBNO2 CAPN2 UNC45A SLC4A8 KCNH8 C1QTNF5 C3orf70 RAI14 DGKD DDR2 TSPAN15 NPRL3 FAXDC2 ANKRD36 ITPRID2
PZP APLN RBFOX2 ATP8B2 CD9 ADGRB2 SFTPA2 CRYBG1 FBLN1 DYNC2I2 SYNE3 JMJD1C HNRNPL FXR2 DCHS1 PCDH18 ANGPTL2 GTPBP6 OSBPL5 SNAP25 NR1D2 STK17A LPAR1 COL5A3 MAP2K3
BAHCC1 PAMR1 DOCK1 SPATA13 NUDT14 ACE EMP2 PREX1 PTCHD4 PDGFRB SH3RF3 CBX5 FAM78A FYN SHROOM3 GABBR1 LZTS1 PIK3C2B CCM2L GNG2 APP PALM WNT5A NALF1 ZNF608
PRXL2A CBL MGST3 TBX1 SEMA5A PLAU TUSC3 DAB2IP TENT5C POPDC3 EIF2B2 SNN ZNF711 KALRN SEMA3A RELL1 BEX3 ECHS1 EMCN LMNB1 CRACR2B ADPRHL1 PTPN13 SSBP3 PLCG1
PRKCA SEMA6A WDR91 CHST15 CIDEA RGMB EIF5 DRD1 CASP4 TTC28 TMCC3 FAM107B RAPGEF1 RAP1GAP2 LRATD1 CERK BCL6B ST13 EXOC6 ROBO4 TMEM132A CARD8 DIRAS3 MAML3 GFPT2
ID2 MVP CTSB ELOVL6 DCC NIN MFHAS1 ATP9A KCNG1 DNALI1 SERPINB6 LAMA4 PIK3CG GRAP ARRB2 VIM CASP9 RPS6KA3 INSIG1 NMT2 STEAP2 CPNE1 MVD C12orf75 OSR1
WASF2 MGAT4A AADAC CLDN5 SCARA3 ARHGEF2 C1orf115 GIPC2 PAQR8 TMEM132B PRC1 IL3RA GCNT2 FBXO17 LYL1 CCDC149 PLCB4 CBX1 ANKRD33 TUB ZBED1 GDPD5 HEY1 ITPKB COPRS
ARPC1A ADAMTS2 MED13L ORAI2 MYLK PLAAT1 SBF2 FOXK1 CCZ1B CCDC88C LAYN LRRC20 PLEKHG4 SHANK3 EIF4G2 ACD CDK4 CAMLG SIPA1L2 AGPAT5 PIAS2 CDH5 SYDE1 RCAN1 SEMA3G
GNL1 GIMAP2 ARHGEF15 SMURF2 POU4F1 LDB2 CCDC3 NR5A2 LMNB2 MPZL2 NOTCH2NLR FDFT1 GDF11 JUN BACE2 PHETA2 HS3ST3B1 GPSM1 LAMB3 GABARAP DEPP1 PIM3 KCNE3 CCDC102B EGFL7
PKN1 EPHX4 MB21D2 RPL15 ARHGEF40 CHST2 ITGA3 USP3 SMTN HDGF ACACA TUBA1A KLF11 GBX2 TM4SF18 H6PD SOCS3 PCDH7 PCDHGB7 TRIM2 CYP27A1 GTF3A NLRP1 SASH1 TRHDE
MEX3A THRA ABLIM3 CLU BTG1 PROB1 SHE SKAP2 TWF2 COLEC12 STX3 GPRIN1 TAL1 MTSS2 KIF21B TTC3 FZD1 PPP1R9A PRCP PDE4B TNFRSF10C PITPNC1 KAZN PLCB1 ANKH
ACVRL1 CTNNAL1 PGF TBX5 SCN5A CHN1 PCDHGC3 ICA1 CCDC92 PRKCSH CD34 POLRMT TBC1D8 CCL23 MEX3D TBC1D1 SHC2 LOXL2 RASGRP3 RALGAPA2 CASP2 FSD1 DBI HOXA5 NCAPG
SOCS2 HNRNPA0 TJP2 FAM171A1 CST1 EFCC1 ZNF117 CAVIN3 UBE2E3 HOXB7 NUCB1 MZT2A PTPRQ G0S2 ADORA2A HOXA7 BMX TBC1D9B EIF3C MCTP1 SATB1 UST SH2B3 SH3BP5 CMIP
TMEFF2 ACKR3 ST8SIA4 GJA5 SIGLEC15 NFIL3 NACAD MAP2K6 ARHGEF17 RICTOR HOXB6 GBP2 RPL3 SNX33 NEIL1 DOP1B NRGN SETBP1 ZNF618 FRMD4B EGFR PIK3R3 CDK11A DENND3 SIX4
ABCC9 AP1S2 NUAK2 MRC1 EPHA4 PLVAP CCNG1 ADAMTSL1 NCK2 NEURL1B CEP57 SERPINB7 ENTREP3 VEGFC MLIP FAR2 SYTL2 HOXB5 TBKBP1 GFOD2 ADGRF5 TACC2 CDH13 LAPTM5 PPFIBP1
TBC1D9 NANOS3 FRY SWT1 RELN HDAC5 AMOTL1 PRKCH DYSF CLEC14A HIVEP3 CTNNBIP1 GPX3 EML1 GPR137C CYTL1 MIMS2 TRPA1 GALNT18 RNF144B FGFR1 YAP1 SORD ARPIN-AP3S2 DAB2
RAMP2 NEO1 SCHIP1 PDZD2 SDHA HOPX PLD2 DHDDS BMERB1 GOLGA6L9 ELMO1 REPS1 PFKFB3 GPC1 LURAP1L PRDX5 ZNF521 KCNF1 CYFIP2 SDC1 FNDC4 FST ENPP1 TCF21 MSANTD3
COL12A1 ARHGEF10L PLEKHG1 TP53BP1 PYGB RNF144A CFDP1 AHRR DNPEP ARFGEF3 EREG TMEM255B STMN1 APBA2 FAM110D TMSB15B CCNI FBXW8 ZEB1 COL15A1 FMN1 GLCE TBX3 SLC45A4 TMC6
LPP TRERF1 GLCCI1 ABCA3 KIF3C PHGDH KCNJ2 MYO5A GASK1B ASMTL HOXA10 ANGPT2 ECI2 PALD1 FCHSD2 SIX1 SPRY2 LPIN1 ARHGAP28 WSCD1 PPP2R3A SEMA3F METTL9 REEP3 FABP4
RPS14 IVNS1ABP SAE1 SPNS2 ADAMTS9 DOT1L MALL MINDY4 PTPRN2 SNCAIP EDNRA RAI1 SGIP1 HTRA1 CSGALNACT1 CGNL1 CDIN1 PLAUR DYRK2 SEMA6B CPED1 FAM124B ARGLU1 EXOC3L1 CD82
TRAF7 POTEI STX1B NLGN4Y PEX6 CCDC85B ITGA10 ADAT1 HDAC1 TCF7L2 CD93 SOX7 MSMP SULT1C4 MFGE8 PCDHGA4 CAMK1G TCF7L1 SECISBP2 ETV1 NTSR1 STYK1 TLE2 FABP5 DYRK3
NUDT21 TP53INP1 NNAT UBE2E1 STMN3 MPP3 PFKFB4 RAPGEF3 HTRA3 ATP2B1 CADM2 MTCL2 GSN PRXL2B MYO1B GMNN LTBP1 CAVIN2 SLC12A6 TMEM47 RNF182 STAB1 NFYA TMEM35A NCKAP5
SOX11 SNRK CETN2 SV2A KRT80 ALPK3 SPARCL1 GALNT6 MARCKSL1 SH2D3C MAN1A1 AKAP12 SPNS1 C11orf68 ARHGAP17 CTHRC1 NRG1 EFNA1 TSPAN18 SAMD12 CREB3L2 LTBP4 LMBR1 AUTS2 FMN2
RFX3 RASA4 MTSS1 SLC6A8 PCDH1 DIP2C HECW2 DBNDD2 TNFRSF10D CD109 JAK1 NDN CSPG4 STK17B RASGRF2 RNF138 CRIP2 CAMK2D NHSL2 EMP1 MTUS1 CRYZL2P-SEC16B GIPC3 LIN7A SERF1A
PTP4A3 NCOA3 TP53I11 ADCY4 ABCC4 RAB13 CRACDL RNF128 JAM2 GLI3 ICAM2 CPNE2 DDX11 MAP3K3 NIBAN1 FOXD1 CRACD AURKB SOX9 SREBF2 ABCC1 ARHGAP31 PRSS12 HPCAL1 STEAP1
RGS5 LRRC1 ENO2 LIMCH1 PDE5A TNRC6C NLGN2 MXRA5 IDH1 A2M DUSP14 TMEM200C AHR PCDHGA10 PPM1F PRKAR1B NRN1 EPN1 PTPRD TOX2 PPP1R16B TIE1 SYNJ2 STC1 SFRP1
POPDC1 KCTD3 FDPS UBXN6 F2R SYNGAP1 NPR1 DTNA ZEB2 VSIG10 XRRA1 FGD5 TTLL11 ALDH2 PRRT2 HCLS1 N4BP3 C14orf39 VAT1L SH3BP2 ZNF532 BNIP3L HIP1 TBC1D14 SLC8A1
PLIN2 ADAM23 RND1 TP53INP2 ARID5B CNKSR3 NIPSNAP2 PRR29 TRAK1 GNS ADGRA3 SFMBT2 HPS3 PECAM1 TBCD DIRAS1 PAQR5 EGLN2 LRRC8C FRAT1 JUP FASN RXRA FOXK2 WLS
FAM20C PKM TMEM235 REPIN1 PCDHGB4 MXRA8 CYFIP1 ATP2B4 LRRC32 STK11 SNAI2 RNF2 FLT1 LZTS2 RIN2 PPARG PCOLCE CACNB3 RALGPS2 DIPK1B COL18A1 CDC50A JAG2 WFS1 RBP1
UACA WWC1 TSC22D1 DDAH2 TBC1D30 KLHL6 SDCBP CDC42BPB ZNF22 ITGA8 PTGER2 NOTCH3 LYVE1 TENM3 SAV1 RNASE1 TNFRSF6B PLEKHG4B ENG INHBB OSBP2 CYP1A1 KITLG TIPE1 MAP3K20
RBPJ GJD3 CLIP2 SIPA1 FAM180A TLL1 PDPR SCN9A SPON2 EYA4 EFS FLG MMRN1 RORA ST6GAL1 ESAM FZD7 CHST1 RALB AFAP1L1 INKA2 CFI COL27A1 ADSS2 SCRN1
SEMA6C VASH1 GPIHBP1 INSR METAP1 EEF1G MAF GPX4 ITPR3 CORIN SPAG5 ANAPC13 LRRC17 RALGDS SQLE PCDH12 TUBGCP2 OSBPL1A CAMSAP1 AK5 DOK6 CXXC5 INPP5D HOMER3 SLC27A1
NBPF26 NDUFA6 NHERF2 NTNG2 NRARP ERBIN SCCPDH CKB WDR62 DENND11 GPR161 DSTN HMGB3 VEZF1 EHD2 HLA-DRB1 FRMD3 CAMKK2 PRRX1 NR3C2 RAB3B LPIN2 BMF EVA1A FGF5
SHROOM4 PRDM1 UBB DIPK2B ARLN ARRB1 CLIP3 GRAPL IGF2BP3 ENPP2 KIAA0040 FAM241A MFNG TNFRSF25 PLEKHA6 CALCRL FOXP1 RNASE3 EFHD2 RFLNB ATP8A1 SULF2 KHSRP APBA1 IDH2
CAV1 AVL9 GNA14 CA4 HS3ST3A1 BEX4 ETF1

Down-regulated or lower (1088):
LGMN, SPCS1, EBF3, GCNT1, SCARF2, FUT8, ADRA1B, DICER1, CD274, KBTBD11, AGFG1, TMEM87B, RUSC2, MCL1, KCTD1, SAMD9, TMEM50A, ZXDB, AGPAT2, COL4A4, TMEM171, VSTM2L, PSMB9, STT3A, CECR2,
PPP1R3C, SEMA3D, DDX60, SLC25A21, NECAP1, TIAM1, OSTM1, PEX2, SULT1E1, OTUD4, LOXL3, SHFL, PPP1R14A, HOMER2, NFIB, GRIK5, TM2D2, IFIT3, MGST1, TOR1B, RBMS1, COBLL1, TNFAIP3, LOC102724428, KLHL4,
TUBB2A, FAM120A, FAM120C, AK4, AGRN, PLK2, NOMO2, YIPF5, ARID3A, GPR107, PTX3, RGS4, PTBP3, DEGS1, LASP1, YWHAZ, NDFIP1, SCGB1D1, CYP4V2, FZD8, ABCB6, PERP, BST2, ENAH, ADAM9,
FKBP3, SNAP23, PSD4, ZBTB38, EFNB1, BDNF, DESI2, TMEM156, PCDH9, VCAN, LRP10, TMEM123, DNM1L, FAM111A, LY6E, SLC22A23, PDGFRA, ZNF274, GOLM1, FLNB, PLSCR3, PICALM, ISG15, NIFK, FIBIN,
TSPAN13, SRPX2, TPM1, IKBIP, ARHGAP29, MEGF6, CERS6, FNBP1, VSIR, EML4, BIRC3, VEPH1, BTN3A2, RAB27A, MYH13, PLOD2, ERAP2, HMGB1, ACER3, TRIM14, ST3GAL5, ADCY8, CCDC80, FHL2, TRIM61,
IRF7, MYD88, SLIT3, AP4E1, CUL4B, DNAJB11, MELTF, STXBP6, CHST3, TSPAN8, C3, P3H4, TIPE3, HEG1, ERI1, SMAD7, C5orf46, WDR41, B4GALT1, POFUT1, IFIH1, KIF21A, TSC22D3, S100A11, PIP4K2C,
STAT1, PRG2, TMED4, PDE10A, PSMB2, ANXA11, IRF9, EMC1, FOXG1, GLMN, SEPTIN6, SLFN12, NAV1, SETD3, COL5A2, BHLHE40, SLC25A37, SS18, ANXA4, CADM3, HPS5, PAWR, MMP2, DOK7, STT3B,
GDF6, ITGA11, PSMB8, IFITM1, CMPK2, OXTR, GALNT2, SEMA4F, FKBP10, RNASEL, PDLIM7, ARHGDIB, LMAN2L, SEC31A, SP100, SQOR, ITGA2, ITGB8, ARMC8, PTGFRN, PLPP4, AREG, C1GALT1C1, GFUS, ADPGK,
STAT2, RANBP2, ERP44, IKBKE, NEBL, RBCK1, MAML2, TTYH2, PLAT, ASAP2, TRAPPC1, TRPM4, SHISA5, SIPA1L1, MFAP5, CPEB4, TOM1L1, DCLK1, CCDC68, SPANXN3, LRP12, LOX, FBXL13, PHF11, ATP13A2,
NMI, KEL, MAPRE2, ADAR, ASL, CLPTM1L, SPTAN1, MOV10, TMEM164, NCSTN, IFI44, STK38L, SWI5, MYL9, ANXA6, PLEKHA2, CDC42EP3, IFIT1, GABRE, MN1, DSC3, FAM120B, RAB11FIP1, DCBLD2, ADAMTS6,
SPARC, SH2D4A, SUSD6, PCDH10, NFKBIZ, GULP1, LGALS3BP, EHHADH, BZW1, RAB30, P4HA3, FERMT2, ZFPM2, FNDC3B, MEF2A, DDX49, ABI3BP, ARHGEF18, LAMA2, RECK, HSP90B1, KRT8, ACTA2, SPART, SLC25A28,
FAT1, PPT1, ANKRD52, FAM50B, FBLN5, ZNF175, GSTT2B, MDM2, RESF1, ENOX1, BATF2, MAN2B2, ANGPT1, RNF150, GLRX, PARP9, ITM2A, VAPA, NIPAL1, ADD3, LACC1, DLG1, MAP3K6, SAMHD1, CHMP5,
IGFBP7, MICAL3, SLC7A5, IFI6, MGAM, STK36, TDRD7, THSD4, SERPINE2, PLAAT3, DLC1, IFITM2, LRRC15, USP9X, NAPG, XAF1, CERCAM, TRIM21, ZFP36L1, CKAP4, ULBP2, BCL2L13, OAS3, CSRP1, LRRC38,
BEX2, NPTX2, RLIM, SERPINF1, NEDD8, AGL, COL8A1, HIVEP1, PSMD13, BTN2A1, SPDL1, ADCY7, ZNFX1, UBA7, IFI16, RASSF8, PML, PARP10, LPXN, TRIM26, MCMBP, FBN2, ENTPD7, EFEMP1, SGMS2,
TFPI2, NFE2L2, SLC35G2, EIF2AK2, SVEP1, PDHX, TXNIP, MYADM, PSME2, SLC16A9, MPZL1, GBP1, UCHL3, STC2, GHITM, CFB, DHRS9, EDIL3, DPP9, CCDC85A, KCNK6, SECISBP2L, PTPN1, TM6SF1, PNPT1,
CFH, GRIN2D, STK26, GLIPR1, POLR3E, DSG2, NEDD9, NT5DC1, USP18, STX12, ARHGAP10, ENC1, ZDHHC17, ADAMTS15, TAGLN, HHIPL1, PRNP, IDE, CRTAP, TMTC1, EIF2AK3, DKK1, PPP3CA, UNC93B1, DDIT4,
KCTD11, PDLIM5, FILIP1L, ATP2C1, NCR3LG1, RORA, CCL5, GPR4, MAPRE3, ARHGEF7, ZDHHC5, EFNA5, NDUFC2, FEM1C, MAN2A1, GPRC5B, SNX7, TK2, SPOCK1, FXYD5, NUAK1, EZR, CAPZA1, MAPRE1, TRIM25,
EMC7, HIC1, LIMS1, PALLD, THNSL2, NFE2L3, FKBP5, PACS1, OAS2, NDC1, KCNQ5, TSPAN3, NOTCH2, PLXNA1, MBTPS2, COPB2, NSG1, COX20, CMKLR2, CD200, ACTR3, BLZF1, BNC1, P4HB, KIF26B,
UCHL1, B3GALT2, ENO4, HLA-A, CNTNAP3C, MFSD12, FRS2, FAH, CALD1, NEGR1, RUNX1, RIGI, LUZP1, PRUNE2, TM7SF3, POLR3G, CPA4, TBX18, PNPO, SIRAL2, DAAM1, GALNT10, CCPG1, PMEPA1, GSTM1,
RAC2, ITGAV, SEMA3C, ITPR2, LPCAT2, PTGS2, DIXDC1, KCNT2, FSTL1, POTEF, PTPRJ, APOL2, AJUBA, MYO18B, LATS2, OSTC, PFN1, RPN1, MRTFA, TLR4, MEST, ADORA2B, DOK4, JADE2, CLPTM1,
C1orf198, ERLIN1, EML2, ITGB5, CALCOCO2, PTPRK, HERPUD1, MYL12B, ENDOD1, ACTR10, GALC, TNIP1, SKIL, B3GNT2, TMEM167A, NLGN4X, LIMA1, ERCC6, AIFM2, PHLDB2, HLA-B, PKP2, MAOA, CCNA1, ZCRB1,
SCO2, TMCO1, SEC14L2, VDAC1, BMPR1A, VANGL2, L3HYPDH, TGFB2, SHTN1, CTSZ, ANKRD42, ANKFY1, HERC6, CCNYL1, MTDH, UBL4A, MMGT1, HSPB8, CRYZ, GATA6, EVI5, DRP2, PLP2, KBTBD8, DOCK5,
TMEM106A, PIEZO2, PTPN14, FBXO32, ARF4, NYNRIN, C1R, ATP6V1A, TAPBP, STX17, ZFHX4, CLEC18B, PDE4DIP, ICAM1, SBDS, RNF213, MYL6, PTTG1IP, GADD45A, STAT3, EPHA3, ALDH1A3, PLXNB2, MORF4L2, SLFNL1,
SPRY1, NHSL1, HSPA5, ZC3HAV1, ARHGAP23, EMB, KIF20B, MICAL2, EIF3M, KRT18, DMD, UNC13B, MCFD2, SLIT2, CD164, MXD1, WBP1L, LDHA, UGCG, SLC19A2, F3, RTCA, ST6GAL2, NEMP2, ADCY9,
FKTN, ASNS, BASP1, ZBTB16, ANTXR1, IGF2, PLEKHG3, TCEAL4, XYLT2, SLC71A2, LGR4, TTLL12, OSBPL3, SYT15B, CABLES1, CELSR1, C11orf58, COPG2, SLC22A5, NR2F1, PLEK2, HM13, HEPH, MOGS, MAP1LC3B,
IMPA1, SIL1, LNPEP, FSTL3, SRGN, MOGAT1, SLX9, PDLIM3, DNAJC15, PSD3, DNAJC3, JKAMP, PIK3C2A, CSF1, KRT81, ATP2A3, MCC, JAG1, ALCAM, ANGPTL4, B3GNT5, HHIP, IRGQ, YTHDF3, FAM43A,
IL6, OASL, COPS8, SSR3, PPP1R13L, LARP4, LOC112694756, FBLIM1, TGFBI, DCN, RNASEH1, SLC46A3, STK10, CACNG8, MYH2, SIGMAR1, FBLN2, PYGL, AGPS, ACSL1, DNASE2, EDN1, CHSY1, TEX2, CDK14,
TMEM178A, SEC11C, DCBLD1, MAN1B1, MFSD1, CPNE7, ZNF121, YTHDC2, CRYBG2, DPYSL3, RFTN1, RARA, MARS1, PAPSS2, RMDN3, LTBR, ADARB1, LMCD1, CDH6, PLXDC2, DDX60L, CCND3, SLC11A2, CYP2S1, ORC3,
MFAP3L, XXYLT1, GK5, SYNPO, CASTOR1, SLC38A1, PNKD, FTH1, NDUFB3, STK24, ACTG1, MTMR6, ATP1A4, CAPRIN2, TULP4, VDR, MX2, CNTNAP1, PRDX4, ZC3H12A, SVIP, AP1G2, LHFPL2, POGLUT1, PLPP6,
EXT2, NRCAM, SCARB1, CRIM1, UBC, ZNF185, ADAM10, EPSTI1, FOXO3, IGFBP3, RHBDF2, MBOAT2, MYL12A, KRABD1, ATP5MF, VARS1, BAG3, PRAG1, FGD4, TMEM178B, PTK2B, ADAM19, CLDN1, PADI2, PAPPA,
LRRC59, SEC23B, LAP3, PDGFC, PCDHA4, HIF3A, AOPEP, ITSN1, KIRREL1, HELZ2, TNIK, NFIA, IFI27, EIF4EBP2, RPN2, IFI44L, MYH8, GGT5, LYPD1, PMP22, CAMTA2, CACNA2D1, PTPN20, SH3RF2, SELENOT,
YES1, FLII, CALR, SLC2A6, OSGIN2, IFIT2, ARHGEF3, EBNA1BP2, ADAM12, UAP1, PTGS1, SULF1, TRIO, C6orf62, CORO2A, PDPN, MRPL52, CLTA, MATN2, HOXD3, SLC44A1, RFLNA, PSTPIP2, TTC19, UBE2L6,
MLLT11, EXOC6B, MYH1, NEK7, RPS6KA2, TNS1, CYBRD1, PYROXD2, FMNL3, SAMD9L, MAP4K3, CXCL8, CAP1, TMPRSS4, CDK17, SEL1L3, MCUB, TFRC, COL4A6, HAPLN1, SRF, AMIGO2, ARHGEF26, ABCA8, SULT1B1,
FAT4, TUBA1C, ELOA, PCK2, RPL9, DTX3L, IL1R1, ERBB2, APOA1, TGFBR2, HFE, DPP4, ATP13A3, CNN2, EPDR1, SLC22A15, MOCOS, FOXN3, LAMP2, SELENOS, IFI35, MINDY2, LEMD3, NBPF10, CARD11,
WNK4, NANS, BOK, NEK6, ATAD1, TNFAIP6, TPBG, ABCE1, CDC42SE1, ATP6V1D, GLIPR2, MARCHF4, NGF, RHOBTB3, C5orf15, SEL1L, RGS2, CARD6, POLR2J3, TOR1AIP2, ANKRD1, MT1X, APBB2, CLIC4, COL5A1,
ALDH3A2, IL1RAP, GADD45B, CDH2, PLSCR1, UBXN2B, PVR, ERLEC1, PRR15, TBX15, CXCL1, ARSK, SLTM, MICB, NR3C1, TRIM62, PRSS23, TGM2, CDC20, TLR3, TSKU, SALL3, FERRY3, TRIM69, SIX2,
VSIG10L, CPPED1, SPTBN1, MYRF, PDE12, ANKRD44, SLC16A3, PLSCR4, SEC14L3, HYOU1, HLA-C, CYRIB, GPRC5A, RNASEH2A, PCGF5, GPR158, SERPINA2, B2M, CFLAR, TNFRSF1A, FBN1, KRT7, ALDH1A2, TMEM59, PLEKHA1,
CD58, IFNGR2, DAPK1, NFATC3, P2RX1, FLVCR2, WARS1, SH3D19, KRT86, SACK1G, NPPC, GNB4, ANPEP, IRAK3, PDIA3, SHLD2, KDM5A, CENPN, TANC2, FAM3C, TMCO4, SHC3, TTC7A, SHOX2, SSC5D,
BLTP3A, MRC2, YME1L1, DIP2B, MOK, C3AR1, ZC3H7A, SGK1, PPIB, PEG10, PER1, SLC4A2, TRAM2, PSME1, PARP12, OGFRL1, ADGRE5, COL4A2, MTMR2, MESD, SLC3A2, CYRIA, TSPAN14, TRIM58, PFKP,
MSRB3, NLRC5, SLC26A2, IFITM3, DHRS3, NOTCH2NLB, NCOR2, CCDC8, NF2, RND3, SOX17, PSAT1, SLC30A4, ARSA, PIGS, DPEP2, NPPB, AK1, METTL2A, CLIC3, DNAJC10, FGF13, TMED2, SDSL, SPECC1,
GUCY1A2, PITX2, VMP1, EPHB6, LTBP3, LARGE1, P4HA1, CALU, GATA4, TRIM22, IFIT5, C1QTNF1, LACTB, AFAP1, ERO1A, IKZF2, SEC22B, TM9SF3, NOLC1, GCH1, MXD4, SPTY2D1, TBX20, DSE, MFAP3,
CREG1, MIGA1, ADAMTS1, TUFT1, NRXN3, COL8A2, EPS8, GABBR2, ULK4, SLC2A1, TRANK1, PARP14, GAREM1, SLC7A2, UBASH3B, CSGALNACT2, REXO4, EGF, UNC5B, CCL20, ADGRL4, SOWAHC, SNAI1, UCK2, CNTN3,
CNTN1, RASA2, FRMD6, MDFI, VPS25, LUM, TIPARP, IRS2, STXBP2, MRPL17, RRAS, CDH11, LRP5, TRAM1, SP140L, DHX58, ANKRD50, SSR1, LAMC2, BICC1, SIRPA, SCARB2, SELENOF, SGPP1, COLGALT1,
OAS1, LAMP3, TSLIG3A, SKIC3, TRIM5, ITGA4, STOM, SLC35F3, OCIAD2, PLEC, CEMIP2, TXNDC12, RHPN2

Gene set: GSE233679 6 V 4 NICOTINAMIDE HUMAN
Study: GSE233679
